LJP006 A549 24H-alvocidib-10
Homo sapiens, Enrichr library LINCS L1000 Chem Pert

Set type: genes differentially expressed after treatment with a drug or compound
Resource: https://clue.io/

Up-regulated or higher (180):
TIMP3, MGP, CXADR, MXRA5, ECM2, PDE2A, SST, CPVL, AQP1, HP, TF, EPCAM, SH3BGRL, FBN1, IFITM2, CYFIP1, ADAMTS1, FOS, CYBRD1, OLR1, HEG1, TMBIM6, FOLR1, ITM2A, CCN1,
GPM6B, OLFM4, EPAS1, EXPH5, CPM, THY1, VDAC1, DENND2D, SULF1, DCN, PLAT, COG5, GM2A, LAMP1, HLA-DQA1, PTGS1, MT1E, SLC17A5, IFITM3, CRP, LEPR, UGDH, THBS2, ISG15, WSB1,
TTC3, C3, ASAH1, RSAD2, ENPP2, TPP1, CD59, METRN, HLA-G, SATB1, VWA5A, SERPINE1, EIF5A, GPX1, PSPH, MUC1, IGFBP5, IFI6, BEX1, SORT1, FMO2, CFB, ALDH5A1, PRDX2, NREP,
ASPN, AOC1, CFD, MDFIC, HLA-DPB1, FOSB, ORM1, SCP2, HLA-C, COL3A1, LEF1, CALD1, RUNX1T1, SSR4, COL11A1, GPM6A, SORD, FABP4, OPTN, CAV2, MEIS2, PCSK6, CADM1, F13A1, GHR,
QPRT, TMEM47, RBP1, VAT1, COL1A2, NMU, KCNMA1, PROS1, VAMP7, PRSS21, RRAGD, CTNNAL1, PTTG1IP, CP, SHANK2, GPNMB, EGR1, STC1, PLVAP, CDKN1C, FGF13, GSTP1, ADD3, SMARCA4, DHCR7,
SLPI, CHI3L1, CLEC2B, MAN1C1, SERPINA3, PPFIA1, CD47, ADIRF, GAB2, GPX3, TMSB15A, SERPINA5, CTSO, BLNK, GSTM3, FOXF1, AMFR, MAOA, REEP5, RTN3, BACE2, RBP4, FBLN1, VNN1, IFITM1,
PLAGL1, MAGEA6, LAMP2, DKK3, SERPING1, CCL8, CTTN, LRBA, KNG1, CILP, HLA-B, SELENOP, VTCN1, DSP, ADH1B, NGRN, DNAJC6, BHMT2, LUM, MAGEA3, HEXA, SLIT2, MAN2B2, CTSC, RAC2,
GSN, DHCR24, HIGD1A, IGFBP7, CFI

Down-regulated or lower (94):
TLE1, MAP2K3, OSER1, PDE4B, HSPA1A, RGS2, ID2, NXT1, CDK7, MRM3, BTG1, CEBPB, NOL11, TOMM70, ALDH1A1, USP22, PSMD12, BASP1, EMP3, CA12, CDC25B, HSPA8, AMD1, DDIT4, POLE2,
ADO, BAG3, CSNK1D, KLF10, ADGRG2, MED1, TSKU, RNPS1, GPX2, HSPH1, SFN, IGFBP4, TIMM9, KEAP1, DUSP5, IER5, KPNB1, SMAD3, HSPA2, RAE1, JMJD6, NUP85, FBL, SUV39H1, NUP62,
MYO10, NRIP1, TACC2, RAB4A, SGK1, TXLNA, CANT1, LYZ, AURKA, RPL36AL, NOP56, PRPF4, CCNB2, DNAJA1, IMP3, EIF5, CDC42EP4, ALDH3A1, GLOD4, MRPS12, DKK1, MTUS1, MYC, IRS2, CCNA2,
USP1, AKR1B10, GSPT2, GINS1, HNRNPA1, NOP16, RIOX1, ATP1B1, DNAJB1, LRP4, GRWD1, HMOX1, MELK, GEMIN4, DDX39A, LOC388796, SCAND1, NGDN, PCNA
